Gene set: PCMT1
Organism: Homo sapiens
Source: Harmonizome dataset CM4AI KOLF21J CRISPRi Gene Perturbation Atlas
Set type: gene perturbation
Association: gene-gene perturbation associations by differential expression of gene A following perturbation of gene B
Measurement: gene expression by RNA-seq
protein-L-isoaspartate (D-aspartate) O-methyltransferase. This gene encodes a member of the type II class of protein carboxyl methyltransferase enzymes. The encoded enzyme plays a role in protein repair by recognizing and converting D-aspartyl and L-isoaspartyl residues resulting from spontaneous deamidation back to the normal L-aspartyl form. The encoded protein may play a protective role in the pathogenesis of Alzheimer's disease, and single nucleotide polymorphisms in this gene have been associated with spina bifida and premature ovarian failure. Alternatively spliced transcript variants encoding multiple isoforms have been observed for this gene. [provided by RefSeq, Oct 2011] (NCBI Entrez Gene Database, 5110)

Increased expression (203):
ENTHD1, PAX6, PAX7, SLC15A5, C6orf58, CEP295NL, ASPA, GPR22, MYOM2, ALPK2, LRRC55, WT1, GJA10, AKR1C2, TRIM17, ZEB2, RALYL, PGBDF, PCDHGB3, RRAD, ZBTB45, VSTM2A, SLC39A5, BIRC7, UBE2U,
AVP, CHD1, BMP5, MRC1, SPHK1, C2orf78, OIT3, KIAA1755, ALDH8A1, TAS2R19, ATOH8, B3GNT6, ARSG, NOTUM, TNFRSF4, C3orf22, PTGER1, C2orf80, CPB2, OCSTAMP, GPR101, RNASE9, SYT15B, GBP3, SUOX,
SMTNL1, LTB, COX8C, GDF7, ZAR1L, ITPR2, CLDN22, PCDHGA9, PHF24, ANGPTL8, MCTS2, H4C14, RHEX, TEX13D, MAJIN, MARCHF10, ANKRD40CL, PLPPR4, LOC112694756, CCR4, EXOC3L2, KCNT1, KLHL34, FOLR1, PDE6A,
MYO7A, TXLNB, DNAJC5G, SLC5A9, AKAP14, SCGN, ANGPT4, ZNF597, HDC, TLR4, IL6, DEPDC7, ULBP3, LDHAL6A, ITK, MAGEB2, LTBP2, PRB3, NIPSNAP3B, GPR62, TRIM50, DRD2, PLA2G2A, DENND2A, BACC1,
APBB1IP, MUC13, TAT, TREH, CPA2, TMEM255A, ANKFY1, KLHL6, ERICH6B, WFDC6, ADAM2, MEPE, CPA5, ISL1, IL19, EFCC1, SPEF2, NYX, LYPD5, TSR3, SCNN1B, SCNN1D, DMRT3, HLA-DOB, PTPN20,
IL1A, FBXO40, EGR2, SLC31A2, TYR, C1orf105, LRRC15, EPHA10, PIK3IP1, ZNF703, PSORS1C1, GSDMA, XCR1, CHIA, ANGPTL6, ANXA8, CDC27, TSPAN16, BIN2, TNMD, NLRP9, IRX4, ANXA2R, BCL2A1, PFKFB4,
SCIN, GSDMC, GCM1, GCNT3, TCEA3, CCDC154, NPIPB15, TTBK1, GBA3, MAGEB17, IL12A, TOPAZ1, TMSB10, RAD21L1, EVI2A, AMER2, MB, CARD9, LPAR5, RAP1GAP2, AZU1, RRAGB, SLC37A1, NCOA7, SCD5,
AAAS, TMEM220, CRABP1, KIF15, MED12L, FCHSD2, MAP9, NLGN1, ZNF576, ARHGAP8, JPH1, MT1H, NOVA2, HNRNPF, CATSPER2, DSTYK, RBBP4, EPN2, RNF216, LRRC39, FNBP1L, MARVELD2, ATP9A, SLX4, DEPDC1,
SH2B1, ZNRF3, MMP14

Decreased expression (115):
ELK1, SNRPF, EIF4ENIF1, GABRE, IPO13, WDR31, TRIM68, PPP1R42, NKAP, RGN, AKAP13, NEFL, CA13, FOXL2NB, EIF5B, NAALAD2, CLSTN2, KPTN, SLC5A10, MMADHC, IFNLR1, HAPLN1, ZNF256, TAPBP, PCP4L1,
CSGALNACT2, SEC63, KCND2, ADIPOR2, MAOB, CHST3, POP7, TEX14, TMED8, TMEM170A, PCMT1, FASN, NAGK, PTPRR, BFAR, SULT1A2, ACP3, ASB14, CIITA, TNFSF13, FDXACB1, IFIT1B, ERVFRD-1, TAF13, TMEM236,
FER1L6, SCN2A, LRRTM1, UMPS, PSD3, ARMCX5-GPRASP2, UPP2, GPR146, TRAM1L1, INHA, PHLDA3, MYH7B, NASP, FDFT1, TEX22, PLAC1, TMEM37, CD27, FRMPD2, PSTPIP1, MYL5, PTGER2, STOML1, GLB1L, XTBD1,
ATP5F1D, SDE2, UBE2F, GPANK1, GINS3, TRIM27, LHFPL1, TCF20, NXPH2, SORCS2, WDR62, NMRK2, KLHL25, ARHGEF28, RGS5, UBE3D, SETDB2, SCX, ZNF445, WIF1, DDX60L, ASIC1, USP3, ACTN2, NHSL1,
C4orf46, GABRA2, LMNTD2, CLVS2, TUBB2A, PRRT2, RNF149, ARPC1B, LYSMD2, RPL6, TNFAIP8, ZNF165, YY1AP1, SMUG1, NIPAL3
